Organism: Homo sapiens
Source: Enrichr library LINCS L1000 Chem Pert
Set type: genes differentially expressed after treatment with a drug or compound
Resource: https://clue.io/

Up-regulated or higher (28):
ABCE1 AKR1C3 ANAPC5 ANKRD12 ASCL3 ATP6V0E1 BLCAP BMP3 CA5BP1 CASKIN2 CCDC144A CDKN2A CDKN2D CLN3 CRYZ EP300 GART HNRNPH2 HTRA1 IFT122 KDM4C KNG1 NRF1 PLS1 PTGDR
SKIC2 ULK2 XBP1

Down-regulated or lower (25):
IL1B ADGRE3 IGFBP1 CDK2 ALOX12 ATP6V1D NPAS2 ASTN1 GARNL3 LOX TRAM2 RITA1 ZNF821 DDX19A ADAMTS8 KIF14 ARL1 LYRM1 DAXX STAT5B UGDH TGFBR2 FOLH1 GUCY1A2 ZNF83

Gene list: CPC006 VCAP 24H-bx-795-10.0
